Organism: Homo sapiens
Source: Harmonizome dataset LINCS L1000 CMAP Chemical Perturbation Consensus Signatures
Set type: small molecule perturbation
Association: gene-small molecule associations by differential expression of gene following small molecule perturbation
Measurement: gene expression by L1000 assay

Increased expression (193):
NAA50, NUP153, PPP4R1, EGR1, RBM8A, JAG1, LBH, ABCA1, S100A3, ARL4C, SMC3, ALDH1L1, TCF4, PPP1CB, LRRC40, RAP1A, MAPK1IP1L, RRP1B, ADARB1, TSPO2, OTUD4, SLC36A1, GJA1, KPNA3, ARHGEF12,
MAP2K3, API5, HS3ST3A1, GOLGA8A, SDCBP, RBM25, ATMIN, HMGB1, CROT, APOM, AMT, PLPPR1, AHSG, MTMR9, SEC24B, KRT5, EVI5, EED, REC8, DPYSL3, RRAGA, PRKCI, TPM1, S100A2, TSPYL5,
POLR1D, PRAMEF12, RSBN1, E2F3, MPP1, DEK, H2AX, PSME3, CD2AP, VEGFC, CAMSAP2, ELOVL5, NIPAL3, LINC00667, CAPN1, TMEM80, RRM2, ANKRD12, ZNF266, DMTN, MAP2K4, RAD21, TM9SF2, UBE2G1, THAP12,
ADD2, MEIS2, SLC4A1, TARDBP, EPB42, CD74, MALT1, ISG20L2, AGL, SRSF3, ERMP1, TRIB2, DHPS, NEIL1, MYL12B, G3BP1, CBFB, NUP50, GMNN, GLS, WDR26, NID2, BICRAL, SNAI2, AGFG2,
ATP13A3, HSP90AA1, SINHCAF, PAK6, PPFIBP1, IKBKB, SMNDC1, NFIX, TSC22D2, PMPCA, POLR1C, EPHA2, NFIC, PPP2R1B, DYNC1I1, DDX47, ATP1B1, CCNA2, PLAU, SRRM1, LGALS3, TRIB1, BECN1, TFDP1, KIF13A,
C1QTNF1, ZNF281, USP10, ABCE1, CD9, SPOP, MBNL1, YWHAZ, ALAS2, VAPA, MTARC1, CTSB, GAPVD1, CPSF7, RAB6A, RHCE, AHDC1, PUM2, NUP133, PHLDA1, SIM2, EHD1, NEDD4L, RFPL2, FAT2,
IPO5, RAP2B, RBL2, HCP5, SCN2A, GDF3, MMP7, ACTG2, ISCA1, CACNB4, CPOX, SRF, CEP68, ZCCHC2, SLC14A1, RBM7, CD33, HIPK1, KCNMA1, MAK16, AEBP1, CAAP1, TAGLN3, MLLT3, GCLC,
MFHAS1, DOCK9, ZBTB16, COL11A1, AHSP, COL6A1, ZNF395, GPR87, TSPAN5, ASGR2, KCND3, ITGB2, DSG2, ANP32E, UBR2, CCT8, SOCS5, RNF19A

Decreased expression (306):
PCK2, DDIT4, GNRHR, PSAT1, DNAJC10, SSR4, NUCB2, PIWIL1, CERS6, SSR2, EIF4EBP1, GALNT12, SLC1A4, TBXT, SDF2L1, RPL11, ZNF362, EIF2S2, SLC25A21, CEP162, ABI2, HMGCL, HYOU1, PDIA4, MORC1,
CARS1, PDIA6, SEC61A1, CARHSP1, TIAM2, ATXN2L, DCAF17, SDF4, TPH1, PHGDH, GDNF, MAGEB3, HLA-G, DGKE, HIRIP3, EDEM2, RACK1, GMPPA, TXNDC15, KLK12, MANF, DNPEP, WARS1, LMAN2, BPESC1,
XBP1, ERP29, PMM1, P2RX4, GNS, ACTMAP, NOP53, SEL1L3, PNLIPRP2, SIGLEC6, TUBBP5, MCF2L2, ECI1, TFG, SNX29P2, CFDP1, FKBP2, CNTN6, LAX1, DNAJC7, ASNS, BTG2-DT, EEF1D, PAPSS2, ADCYAP1R1,
TSC22D3, EIF1, ANKRD36BP2, PTCH1, ZNF391, SEC24C, SLC5A12, HOXB9, FCGR1A, ZNF157, DNAJC1, MAGEA1, STMN3, DDOST, TMEM268, ACE2, MAGED2, CIB2, ERP44, HERPUD1, RNF185, ZNF770, DEFB4A, DCAF1, CALML4,
MROH9, ATOX1, SYNPO2L, PDIA3, MTHFD2, EMD, PRKAG1, PSAP, ABCA12, HSP90B1, TBC1D19, GK3, PSMC3IP, TMEFF1, UTS2, PIGT, LDHAL6B, RPL15, BCL2L11, MSX2, KIF15, MSL3, THAP9, ATF4, SAP30BP,
SEC61A2, THTPA, MMP26, CACNA1D, PROCR, RNF130, IL36RN, ADAM3A, ZNF155, DLX2, CHMP2A, H3C1, GNGT1, CHRNA9, EIF3K, IMPG2, PSMC5, ASCC1, MXD4, KCNK12, IL33R, TBCE, PHF24, FAM149B1, GNRH1,
LINS1, TOM1L1, GPRC5D, TNNT2, MSX1, LRRC20, FASTK, TEDC2, RTEL1, ABLIM3, COX5B, SNX24, ISOC2, PSPH, TPD52L2, ADRA2A, DSN1, CYB5A, GHITM, P2RY14, PRKAB1, DAD1, SFRP5, BIN1, GORASP2,
MARS1, RAD52, CHEK2, BRAP, P4HB, KLF8, NT5DC2, FAM50A, PCDHGB6, KNTC1, LGALS4, ZNF682, MRPS18C, UBE2V1, CRELD2, SEC61B, PMVK, SMIM2, IMPG1, ATXN3, NPY2R, ALOX12B, NEURL1, KCNK13, TXNL4A,
CLDN6, KCNMB4, INHBC, STRN, CAPN9, MPZ, PCDHB11, STX18, CENPO, CDC25C, TNNC1, MYL3, TCF25, TRPV5, CDY1, ZBTB33, CASP5, YARS1, CTNNA1, ALLC, HS1BP3, GARS1, SPC25, NPY5R, U2AF1,
SERF2, PQBP1, TRIM36, ZSCAN2, MAGEB1, CDH12, ZBTB7C, DHRS7, MS4A2, FSHB, PRKACB, SPINT3, EPHA7, RAD21L1, UFSP2, ATP6AP1, WDR33, DHFRP3, PDE6C, CFAP70, SCAND2P, SLC25A31, HYDIN, FANCC, WDR25,
GOSR2, AARS1, PCBD1, BMP5, PLA2G10, HEY2, NFKBIL1, GDPD2, SRP14, EFNA1, CTNND2, STYK1, RPL35A, ATP6V0A2, INHBE, FUT1, SLC33A1, NKX2-1, FNDC11, MEOX1, LILRB4, H2BC9, VENTXP1, NRXN1, VPS33A,
IFT20, SLC35B1, USH1C, LUZP2, GID4, H2BC14, FICD, MECR, PDIA2, SOX3, NIN, CERS4, RAB3GAP1, BUD23, ZNF549, XPOT, GUF1, TRPC6, FKBP15, EXOSC1, GPC4, PSMD8, ROS1, MAGEA4, AGAP1,
NR1H3, SLC3A2, RALGAPB, CHRNA6, LONP1, OR2B2

Set: BRD-K47895166
